Organism: Homo sapiens
Source: Harmonizome dataset LINCS L1000 CMAP Chemical Perturbation Consensus Signatures
Set type: small molecule perturbation
Association: gene-small molecule associations by differential expression of gene following small molecule perturbation
Measurement: gene expression by L1000 assay

Increased expression (217):
ERN1, SLC25A22, NOTCH1, TESK1, CACNB1, CNTNAP1, FBXL6, PON3, TP73, FBXO41, UPB1, PIDD1, KCNC1, RAB3D, PON1, CDK9, STAT2, SHC1, TMED10, ZNF281, RUSC2, MTA2, ITGA5, GFRA4, BHMT,
GPR63, TLN1, BET1L, ORAI2, HPX, HMGA1, TSPAN32, CELSR1, JPH2, KCNA3, ARHGEF16, RGR, SERPINB2, HSPA4, CTNNB1, TKFC, ARMC6, CBL, SBNO2, SH3TC2, HNRNPH1, ZNF215, CAV1, C8A, POSTN,
SPEG, SMU1, SEC14L2, SCN8A, CYP1A2, EPHB1, CBX6, MYO9B, ADAM11, SLC35E2B, HSF1, IGFBP3, BCAS4, VTCN1, TGFB1, KREMEN2, SMARCA5, GSTA1, FASN, ITGA10, PLG, FGF5, CABIN1, SERPINE1, CYP2D7,
ADAM20, WDR55, RGCC, CAMSAP2, RDH16, EPHB4, THRAP3, CCT8, TNK2, SPMAP2, PIK3R5, APOF, APBB3, CDX1, PTPRK, ALX4, PDE11A, PRKCE, SIGLEC9, HIPK2, HBS1L, TAF1C, HNRNPL, ARHGDIA, ARL4C,
SMARCB1, UBXN7, PFKFB1, NR1I3, TTLL4, GFOD2, TRAF4, CAAP1, DTX2, MUS81, P2RX5, TGM4, INHBA, AMBN, APCS, DPYS, EFNA3, ALPP, HPR, AKR1C4, MICAL3, TACR3, SEC63, TBX1, CALB1,
NFIC, INPPL1, CELSR3, ANGPT2, GPC1, FAM86C1P, AKT2, ARTN, GABBR2, STEAP3, SLC27A6, CBS, PDLIM7, CNNM1, PPP1R13L, TRIM5, SERPINB5, ANGPTL3, FAM120A, GRK2, ZGPAT, RAC2, TNFRSF10D, SNCB, CDH7,
AKAP17A, USP9Y, GPSM3, DDX3Y, CNOT6, ADAM15, RFNG, HSD17B6, ZNF395, P2RY4, ERBB3, LRRC8D, AGFG2, GRM2, CEPT1, SIRT6, FCN3, SEC23IP, RNH1, UTY, SH2D3A, TMEM259, EPHB6, RAD50, RBFOX2,
CLK2, CPSF7, POP1, GLS2, CACNG2, KRI1, E2F4, SUPT6H, ISG20L2, HAO1, NOTCH4, NDST3, INA, DLK2, RAB40C, S100A2, CASR, PKD1, TRABD, AAAS, PSD4, EIF1AY, FRMD8, DGKQ, HTR7P1,
TMEM45A, PDPR, SARDH, NCS1, SCUBE3, ATP2B2, RPS6KA4, PTPRF, CDV3, GJB3, RASA3, GGA2, OGDH, AMELY, RNPEPL1, HABP2, SLC10A2

Decreased expression (191):
SPX, RPP30, GZMA, ADRA2A, CCN3, QTMAN, TRAPPC4, CPQ, CDC45, PSMB10, ING3, TPK1, RIN2, ZEB2, LUZP1, ABCC4, UTP14A, GNG11, GP5, MATN2, PCCB, MUL1, COL14A1, CD247, INTS9,
BAG5, DHRS11, NDUFA1, NUDT4, P2RY14, GCA, ZFYVE26, PIGG, ANAPC5, SLC44A4, ZC3H14, NDUFA3, SNX4, APLNR, CCNB2, MCUR1, THYN1, DYNC2LI1, CRTAP, CUZD1, GPD1L, PPIH, GAREM1, XCL1, C1S,
PRKCZ, TMEM106C, DYNLRB1, PQBP1, AGA, PRDM1, SELP, MAP3K8, POLR2G, CD160, BABAM1, CLDN16, KIN, GPRC5C, THBS4, P2RY13, PPP2R3C, KLHL36, CTNNA2, CBR3, COCH, XPA, GULP1, SLC24A3, COX11,
VCAM1, HDDC2, PHB1, CD2, ADCK2, VPREB1, XPNPEP1, HBZ, UPK3A, CDK19, ENDOG, RPL28, SIM1, SLC38A6, ATP5MF, APOO, CTSK, IFT25, GPKOW, STAG2, MAF, TRIM37, TGFB3, CTNS, ALDH1A2,
WNT2, COX6A1, SETD3, CENPI, MSANTD2, FBXO22, GSTM5, SEMA3D, USP32, TXK, DPT, TNFAIP6, FAM162A, LPAR1, CCDC25, AVPI1, LIFR, C5orf15, OMD, SCML2, HBBP1, MAP4K3, MEOX1, DYNC1LI2, STEEP1,
GINS2, AKAP7, POLA1, NSG2, ARID4A, PLAGL2, ZNF254, UNC50, UBXN1, MPHOSPH9, MPPE1, BARD1, MED27, RABL3, CHEK2, STX18, PPBP, RPH3AL, WFDC1, CSF2RB, SLC35F5, SMIM7, ASAH1, BDH2, CREB5,
IL7R, POP5, ATP5ME, DIABLO, DUT, CXCL14, SV2C, NPVF, POP7, ANO10, LAMA2, HEXB, FAXDC2, HBQ1, ZWINT, ATP6V0A2, RAB20, CLCN5, SNCA, RBM19, COX7A2, RALGAPB, DROSHA, KLF3-AS1, WDR48,
VRK1, MAN2B2, ENTPD4, PNMA1, PPM1H, LAGE3, ITK, EOLA2, MEOX2, PHTF1, ICAM4, ADD1, IL18RAP, HECTD4, F11R, CISD1

Set: BRD-K25444802
